Mll1 Nup98-Hoxa9 Transformed Lsks GSE75997 1
Mus musculus, Enrichr library RNAseq Automatic GEO Signatures Mouse

Study: GSE75997
Set type: genes differentially expressed between conditions of a GEO RNA-seq study

Up-regulated or higher (250):
Grtp1, Rhbdd2, Zfp395, Samd5, Aldh1l2, Dixdc1, Eml4, Selenbp1, Tgm2, Ccdc14, Tecpr2, Helb, Afg3l2, Parp16, Rfx3, Slc16a12, Dag1, Rrp1b, Txndc5, Slc2a1, Fam114a2, Insr, Tcf12, P2rx3, Zfp760,
Gria2, Unc13a, Mars2, Appl2, Gapdh-ps16, Rpl21-ps8, Bpifc, Ern1, Rgs11, St8sia4, Ptgds, Nr3c1, Plekha6, Nphp1, Ndrg1, Pfas, Flt3, Higd1a, Sc5d, Acss1, Cgnl1, Lss, Lca5, Fbxo7, Mtfr2,
Lpar1, Cand2, Fads2, Gm5537, Gprasp3, Ambp, Sec24d, Tlr12, Bnip3, Ube2a, Thsd1, Vamp4, Creb3l2, Rpl17-ps8, Nsdhl, Heatr5b, Lrrn3, Klk1b9, Spata24, Dhdh, Bcat1, Rgs5, Meis1, Fezf1, Pgm2,
Tmem119, Il2ra, Brca2, Pgr, Rcor2, Adam17, Cenpf, Sncaip, Endod1, Hirip3, Mrip-ps, Unc13c, Cux1, Dhcr7, Pdk1, Dpf1, Gm26992, Eya1, Hlf, Tpt1-ps5, Slc26a6, Tgfbr3, Strn, Eif4e3, Ero1a,
Lman1, Ralgapa2, Gpam, Tspyl3, Mllt3, Ikbip, Wnt9b, Cracd, Gypc, Tbl2, Aldh1a3, Irs1, Hoxd8, Matcap1, Ak4, 2310022B05Rik, Trpc6, Scd2, Ift56, Bag2, Cox6a2, Bmal1, Etv4, Pde9a, Mindy4,
Atp7b, Crim1, Peak1, Snx25, Calcrl, Gapdhs, Gpx8, Fam78a, Prkd3, Tmem65, Kmt2a, A930033H14Rik, Phtf2, Tpi1, Atg9b, Pcdh7, Smtnl2, Bbs12, Bcl9, Srpk1, Mamdc2, Col4a1, Alg2, Fdft1, Nek1,
Prdx4, Clcn6, Acat2, Mthfd1l, Rundc3b, Ssbp2, Atr, Gcnt4, Lrfn1, Hoxc8, Tspan13, Fbxo21, Bcas1, Zcchc14, Mex3b, Egln1, Zfp608, D930048N14Rik, Pfkp, Hpgd, Vmn2r29, Sun1, Saxo6, 5031439G07Rik, Serinc5,
Septin6, Hoxa10, Acat3, Gng2, Rbpms, Acly, Slc18a1, Bhlha15, Tubb6, Kbtbd11, Myo16, Cobll1, Ppme1, Sash1, P4ha1, Qsox2, Hid1, Vegfa, 1600014C23Rik, Zfp607b, Thbs1, Osr2, Lbh, Fyb2, Msi2,
Ciart, Egln3, Mindy2, Khnyn, Wdr54, Pak3, Hopx, Chrnb4, Unc119b, Srprb, Rttn, Cbx2, Zfp983, Map9, Me2, Kcnq5, Ptch1, Bbx, Rhobtb1, Alkbh5, Stc2, Tha1, Syn3, Clybl, Elk3,
Tbc1d31, Slc30a9, Cep126, Pimreg, Arrb1, Tulp3, Gm1110, Mettl9, Hoxb3, Lepr, Pgm2l1, Slc25a15, Wipi1, Mylk, Adgra2, Ltbp2, Ptpn21, Scd1, Calml4, Osbpl3, Gys1, Tut4, Katnal1, Aldoc, Foxp1

Down-regulated or lower (250):
Ankrd44, Ly6c1, Epha1, Cib2, Lrrk2, Cap1, Stfa2, Tbc1d20, Stfa1, Fcnb, Lyst, Chrna2, Csprs, Ffar2, Actn1, Akr1c13, Prkcd, Olfm4, Tyrobp, Sirpd, Ly6g5b, B2m, Zfp750, Scin, Ceacam19,
Prss37, Mogat2, Abr, Rgs19, Tnf, Dusp1, Tob1, Nrbp1, Nfe2l2, Phlda3, N4bp1, Trem1, Iigp1, Slc19a2, Ppm1h, Hvcn1, Sp140, Myo1f, Ipcef1, Treml4, Itgb2, Ivl, Mtus1, Psrc1, Cd52,
Sat1, Fry, Pstpip2, Sla, Susd6, Stat1, Kank3, Wfdc21, Gm15157, Slc23a2, Csta3, Cd69, Slc22a15, Hmgn2-ps, Tut7, Asprv1, Aoah, Ercc5, Jaml, Cstdc4, Resf1, Igsf6, Slc2a3, Sash3, Chi3l1,
Stfa3, Tnfrsf26, Arrb2, Fam241a, Tmsb4x, Fam3b, Fcgr3, Ncf1, Lst1, Camp, Abcc5, Dgat2, Fpr2, Eda2r, Nfam1, Raf1, Ak1, Pnp, Atp6v0a1, IL1F9, Pon2, Nox1, Rgs2, Rhou, P2rx1,
Gpr160, Sh3kbp1, Exoc3, Rflnb, Alox5, Dglucy, Ptprj, GM10800, 9830107B12RIK, Nr4a3, Tma16, Alox5ap, Klra2, Lpcat2, Tnfrsf10b, Vcam1, Nrxn1, Cd80, Serpinb10, Vamp8, Cdkn1a, S100a8, Itgb2l, Mrgpra2b, Anxa11,
Ppp1r42, Pilrb1, I830077J02Rik, Rasgef1b, Akr1c12, A530064D06RIK, Ddias, Zfp36, Rhod, Plekhg1, Orai2, Mgst1, Dmxl2, Sh2d4b, Orm1, Sycp2, Map3k9, Ccng1, 4933430I17Rik, Reps2, Ints12, Hsd11b1, Fcgr2b, Teddm1b, Glipr2,
Fzd1, Rel, Gatm, Stfa2l1, Ceacam10, Mpo, Ptgs1, Nadk, Nfkbid, Slco4c1, Ngp, S100a9, Zmpste24, Trim5, Vmn2r-ps54, Cd300a, Csf2rb, C3, Septin5, Mmp2, Inka2, Plac8, Zfp365, Mmp9, Serpinb2,
Ceacam1, Ankrd22, Trim12c, Siglecf, Gm11430, Trim30b, Siglecg, Syne1, Aen, Casp4, Mcemp1, BC117090, Kctd20, Dnhd1, Il4, GM10801, S100a11, Tnfsf4, Ly6a2, Clec4a2, Asap1, 4930438A08Rik, Vcl, Gbp5, Apoo-ps,
Retnlg, Trpm2, Zmat3, Plscr1, Tlr2, Tmem216, Myo1d, Pilrb2, Cybb, Clec4b2, Ddx25, Evi2b, Mdm2, Slc40a1, Serpinb1a, Chpt1, Apobr, Grm1, Trp53inp1, Cd160, Hacd2, Cxcr2, Dynlt2a2, Rassf5, Skil,
Gramd2a, Ltf, Slfn2, Ltb4r1, Hcls1, Trim12a, Crispld2, Marcksl1, Zfp773, Gm16464, Gpr55, Hmgn2, Fas, Pram1, Pak1, BC100530, Mxd1, Vav1, Mospd1, Bcl2l15, Fam13b, Ly6i, Arg2, Psg21, Megf9
